RHOH
Homo sapiens, Enrichr library LINCS L1000 CRISPR KO Consensus Sigs

Set type: genes differentially expressed after knockdown, knockout, mutation or overexpression of the named gene
Resource: https://maayanlab.cloud/sigcom-lincs/#/Download

Up-regulated or higher (248):
CSTA, RGCC, BEX3, DAPK1, MAOB, MUC5B, HSD11B2, ERP29, KRT15, BLVRB, PODXL, CDC42, MSLN, CLIC5, NAV3, RELB, ITPR3, ANXA2, SLC2A5, IL1R1, MAFF, MT1H, EIF5, NXF1, PELI1,
KLK10, S100A9, ARL14, MMP19, RLF, TM4SF1, TST, SLC1A1, GLIPR1, ITM2C, EPS8L1, OSR2, TP53I3, TARP, RBP1, PMAIP1, STOM, FAM171A1, CDA, IL15, ABCG2, RGS10, ASS1, SLC26A3, RCAN1,
ESR1, MVP, CLEC11A, ASXL2, IL1R2, CES1, IGFBP4, MYOF, VAT1, CHPT1, SLPI, TGM2, FGG, MMP7, SPR, CANX, CD59, NEDD9, CEACAM1, RTCA, GLOD4, SERPINB8, TFAP2C, FXYD5, SRSF5,
PALMD, ZFP36L2, TSPAN8, C3, CLTB, GHITM, MT1E, GFPT2, NAT1, P4HA2, CTSG, KLK8, EMP1, ABLIM1, AZIN1, SYBU, P2RX4, MT1G, MARCKS, ABCA8, AKAP12, SEMA3B, RHOF, KLF6, FXYD3,
CFDP1, SCGB1D2, OLFML3, HSPA8, S100A7, MCL1, AFF1, CRABP1, EMP2, RRAD, TANK, KLK6, GPRC5A, PTX3, WAPL, HOXC6, CNOT4, WNT5A, TFPI, GMFG, MX1, ADA2, PDCD4, CEACAM7, CXCL5,
VAMP8, AP1S1, GADD45B, CRYBG1, CLCA4, CHEK2, ARHGEF12, MT1X, CCDC68, ELANE, BRINP3, ELF1, MYB, MT2A, S100A10, DUSP1, CYP4B1, ITGA5, MS4A3, GRN, FA2H, SCEL, NLRP2, ATP1A1, FOXO1,
PI3, MED1, MYRF, EIF3A, ALDH3B1, PAPSS2, SERPINB1, ISG20, HERPUD1, RBM39, ETHE1, FDX1, AHNAK, S100P, CLDN8, MALL, ZDHHC6, HSPA1A, TACSTD2, PDPN, PCM1, FGB, IFI27, MTUS1, CCN2,
CA2, TFF1, DLD, ANXA1, CCL20, SRGN, GCNT3, DHRS2, XPO7, GABPB1, HIGD2A, NT5E, DAXX, EDN3, DNAJB1, CXCL8, SMAD3, SCGB2A1, NR2F2, PRTN3, E2F2, TM4SF4, YAF2, PLAUR, CA12,
CHST15, MSL1, TNFAIP2, GAL, MAGEA4, ALCAM, DUSP5, SYT1, F2RL1, MT1HL1, PLAC8, RND3, USP7, SCGB2A2, DNAJB9, PTGES, DEFB1, GABRP, DKK1, DCN, EML2, ADAM10, NOLC1, CPM, FOSL2,
GATA6, EFEMP1, PSAT1, EEF1A2, SAT1, TPD52L1, LTF, ATF3, CFD, HOXB7, PRSS23, STAR, ALOX15B, CD55, PSAP, GOLM1, RGS13, SERPINA5, OPN3, STN1, KLF4, NDC1, HPGD

Down-regulated or lower (246):
PPP1R3C, F2R, RCN2, MAP7, MYOC, ACKR3, SLC37A4, CRY1, GNG11, KCTD14, SV2A, PENK, LDOC1, NRSN2, POSTN, CCNI, DVL1, GNG10, TARDBP, SQLE, DEFA6, LSM5, SRP9, BCAS3, NFIC,
CPE, GLS, AKR7A2, SPINK2, CCDC85B, ABHD17A, MN1, GOLGA8A, FASN, BSG, PTK2, PMM2, ATG4B, SLC1A2, ZNF512B, NUP210, PRKAR1A, IDO1, SPARC, RGS5, ADGRA3, ATP2A3, SFI1, CALD1, SNX10,
KCNS3, LRP5, HES1, ATP13A3, COL9A2, PTP4A3, LMO3, RUBCN, GAPDH, PITPNC1, FHL1, NPLOC4, CXCL14, FRZB, TMT1A, LYZ, GGTLC1, CBX3, METTL5, ELN, LGALS1, LAMA5, PPP3CA, CCND2, GGH,
APPBP2, PTGIS, PSMC5, PRUNE2, TSEN2, TSPYL4, CST3, NSMF, GAMT, NAA40, NKX2-2, BCHE, PTPRD, SH3BGRL, PLEKHB1, SLC24A3, ACTL6A, NACC2, FEZ1, CXCL10, ZNF692, KCNJ2, COMP, CDH3, PCP4,
SCD, ITM2A, REG3A, ARPP19, SPTSSA, UCHL1, POLG2, CD36, RHOBTB3, RNASE1, SLC2A4RG, EHD3, CIT, TMEM47, TBC1D16, RBM3, LPCAT1, REG1A, RANBP1, SMARCA1, ATP6V0E2, ATP5F1E, CDK2AP1, HAUS3, FBN2,
KRAS, DEFA5, CTNND2, CSAD, LY6E, KLHL23, PFKL, FAM8A1, ITGA7, MARCKSL1, TIMM22, CASP2, ATP2A2, REG1B, MXRA7, ABCA2, MAN1A2, SAMD4A, FAM13A, CCZ1B, DEGS1, FAAP100, DEK, LDHB, NPTX1,
HLF, SLC6A8, EPHA4, CA11, HMGB3, DUS1L, SYNGR3, PKD2, ADARB1, ACVR1, SLC25A14, SOCS2, AUTS2, SMURF2, DLGAP4, SERPINI1, MPHOSPH9, IFRD2, STK39, CKB, MXRA8, GUK1, PEG10, CAMK2B, DCAF16,
C1QTNF3, SRC, GUCY1A1, OSBPL10, UQCR11, SERPINF1, RPS6KA5, SSBP2, PAX6, PXDC1, PCYT2, QKI, DEAF1, POLR2E, PFN2, VEGFB, WASF1, HIP1, SPRY1, NRN1, ATP5F1D, SEMA4C, KCNE4, CXCL9, ANP32E,
CRLF1, LIMD2, PLN, CD320, PROM1, HMGN3, ASPH, ADAMTS3, MED15, TNIK, GNAS, FADS2, TSPAN12, CCL19, SLC25A1, GGT1, FST, ISYNA1, NAV2, CNNM3, HPN, SLC38A10, ZBTB18, FGFR3, RCAN2,
PLOD2, PIK3R1, SPOCK1, BAD, LSS, PHTF2, SPART, SBF1, PTHLH, VIM, NMU, XYLT1, GPX3, EFR3A, LAP3, RBL2, GUCY1B1, COMMD8, FGL2, TGFB1, PLCB1
